CPC010 MCF7 24H-BRD-U86222656-10.0
Homo sapiens, Enrichr library LINCS L1000 Chem Pert

Set type: genes differentially expressed after treatment with a drug or compound
Resource: https://clue.io/

Up-regulated or higher (53):
ITGAE, ANKRD12, CCR9, PNP, CREB1, ATAD2, CLN3, CASP10, CCL5, ADCY2, GULP1, CD81, ERAP1, EI24, BNC2, CD47, CALU, B3GALT1, ABCA5, MBNL2, TAF1A, CASKIN2, PTK2B, ERLIN1, ATXN1,
EHMT1, ABCC6, BCL7B, CD40, USP14, NOX4, MISP, ADH5, CLTB, AMZ2, RAD50, SYNGR3, APEH, KCNK1, CCR3, HSBP1, EP300, EDA, B9D2, CAPRIN1, ABCA6, ERGIC3, DNAJC9, CACFD1, PROS1,
CCNF, BCR, CDHR1

Down-regulated or lower (16):
- FXYD3 (FXYD domain containing ion transport regulator 3)
- HSPG2 (heparan sulfate proteoglycan 2)
- BCL2 (BCL2 apoptosis regulator)
- SATB1 (SATB homeobox 1)
- ADCY1 (adenylate cyclase 1)
- ADI1 (acireductone dioxygenase 1)
- YRDC (yrdC N6-threonylcarbamoyltransferase domain containing)
- CDC16 (cell division cycle 16)
- NR2E3 (nuclear receptor subfamily 2 group E member 3)
- PTPN21 (protein tyrosine phosphatase non-receptor type 21)
- BCAP29 (B cell receptor associated protein 29)
- ARID4B (AT-rich interaction domain 4B)
- GABRG2 (gamma-aminobutyric acid type A receptor subunit gamma2)
- KCNJ12 (potassium inwardly rectifying channel subfamily J member 12)
- TBC1D1 (TBC1 domain family member 1)
- PTPRF (protein tyrosine phosphatase receptor type F)
